Deep Compare Differences Prmt5 GSE75215 1
Homo sapiens, Enrichr library RNAseq Automatic GEO Signatures Human

Study: GSE75215
Set type: genes differentially expressed between conditions of a GEO RNA-seq study

Up-regulated or higher (250):
ABC13-48559800H2.1 ABCC5 ABTB2 AC003006.7 AC011330.5 AC073333.1 AC138969.4 ACOT1 ACSM3 ACTA2 ACTL10 ADAMDEC1 AL021546.6 ALDH2 ANKRD11 ANXA3 AP003419.11 ARMCX7P ASNS ASNSP1 ATG7 ATP1B3 ATP2B2 AURKAP1 B3GALT6
B4GALT5 B4GALT6 BAX BEX1 BP-21264C1.1 BX004987.1 CA5BP1 CAPG CARD9 CATSPERQ CCDC149 CCN3 CD82 CD83 CDK2AP1 CHAC1 CICP16 CKAP4 CLDN15 CLEC12A CLEC12B CNIH2 COCH COL5A1 CTAGE7P
CTC-432M15.3 CTD-2545M3.6 CTD-2583A14.10 CTSD CXCL10 CXCR2 CYBB CYFIP2 CYGB CYSRT1 DNAJC10 DNASE2 DUSP14 EID2 EIF3C EIF4EBP1 EMC10 EML5 EPB41L4A ERVMER34-1 FAM174B FAT1 FBXO39 FKRP FMC1-LUC7L2
FST GAL GALNT7 GAPDHS GARS1 GLB1L2 GLIS2 GNPDA1 GNRHR2P1 GTF2H2B GUCY2F GYG1 H2BC12 H2BC12L HGFAC HHAT HLA-DPA1 HMOX1 HOMER3 HP HS6ST2 HSPBAP1 HYOU1 IL17D ILDR2
INHBA INKA2 ITGA6 ITGB1P1 ITIH4 KCNAB3 KDM4A KITLG KRT17 KRT8P12 LAMP1 LDLRAD3 LHX2 LIF LLNLF-176F2.1 LNX1 LOXL4 LPAL2 LRRC24 LRRC8D MARCO MARS1 MARS2 MARVELD1 MCEMP1
MDM2 ME1 MGAM2 MIA MICALL1 MLST8 MTHFD1L MTHFD2L MTHFS MUTYH MYO5BP2 NARS1 NCDN NCEH1 NFE2L3 NHSL1 NOMO1 NOTCH1 NSMAF NTNG1 NUP210 OLR1 OSTM1 OTUD6B PARS2
PCDHA1 PCDHGB3 PCMT1 PEA15 PFDN2 PFKFB3 PHGDH PLAGL2 PLG PLXNA2 PODXL POFUT1 PPIC PRELID2P1 PRKXP1 PRNP PSAP PSAT1 PSAT1P1 QRFP RABIF RAD51C RBBP8 RBM14-RBM4 REXO2
RGPD1 RIMBP3B RP1-241P17.4 RP11-123K3.4 RP11-162P23.2 RP11-330M2.4 RP11-366M4.11 RP11-45M22.4 RP11-467J12.4 RP11-552F3.12 RP11-561B11.2 RP11-611O2.3 RP11-73M18.2 RP11-977G19.10 RP3-486I3.4 RP4-576H24.4 RP5-966M1.6 RPS10-NUDT3 RSU1 S100A11 SCG2 SEMA4A SERPINB9 SH2D4A SKIL
SLC26A1 SLC39A14 SLC4A11 SLC6A9 SLC7A11 SMARCD1 SMN2 SNX18P12 SOX15 SPDYE10 SPRYD4 SPTBN2 SRD5A3 SRGN SRSF8 SSC4D ST14 ST6GALNAC3 ST7 STEAP3 SYP TCTA TDO2 TECPR2 TERF2
TIGAR TLN2 TNFAIP6 TOMM34 TOR3A TPI1P2 TREM2 TRGC1 TRIM22 TRMT1 TSEN15 TSSK5P TTC3P1 TXK UBLCP1 VIT VPS35L WDR45 YJEFN3 YY2 ZBTB42 ZFP2 ZNF428 ZNF561 ZNF566

Down-regulated or lower (250):
ABCB7, ABHD17A, AC009060.2, AC026248.1, ADD1, ADORA1, AHSA2P, AL513122.2, AMT, ANKMY2, AP000687.1, APOBEC3D, APOL2, APOLD1, ARHGAP18, ARHGAP19, ARHGAP33, ARL4C, ARRDC3, ARVCF, ATAD5, ATG10, ATP1B1, ATP2B4, ATP6AP1L,
ATP8B3, B3GALT4, BAIAP3, BARX1, BEGAIN, BORCS7-ASMT, BTN3A1, BTN3A2, C16orf86, C1QTNF3-AMACR, C1S, CA14, CALM3, CAMK2B, CAV1, CCDC15, CCDC169-SOHLH2, CCP110, CD27, CD302, CDKN2C, CDNF, CEP128, CEP152, CEP44,
CFAP119, CH17-431G21.1, COMMD3, CORO6, COX20, CRAT, CSRP2, CTD-2410N18.5, CUL4B, D2HGDH, DCANP1, DDX17, DENND6B, DEPP1, DNAJC5B, DYNC2I1, EFR3B, EHBP1L1, ELAPOR1, ERBB2, ERCC5, FAM110A, FAM193B, FBN1, FCGR2B,
FCGR2C, FDPS, FKBP9P1, FMR1, FOS, FXR1, GABRA4, GBP2, GCHFR, GOLGA8O, GPSM3, GRIN3B, H2BC19P, HAUS4, HEBP1, HK2P1, HOXA11, HOXA3, HOXC6, HSD17B8, HSPA7, ICAM3, IFNAR2, IFT140, INSIG1,
INTS3, IPO5P1, ISCA1P1, IZUMO4, JPH2, KCNG4, KIF18A, KYAT1, LDHAP4, LEPR, LLGL2, LRRC23, LRRC74BNL, LRRD1, LSS, MACF1, MAP2K5, MAP2K6, MBIP, MEIS1, MNMIP1, MPZ, MROH7-TTC4, MSH5, MSL1,
MTF2, MTMR11, MYADM, MYO18A, MYO1B, MYOM1, NBEAL2, NBPF10, NEK2, NKAP, NKX2-2, NONOP2, NOXRED1, NPHP3, NR5A2, NREP, NUDT7, OFD1, OGFR, PACS1, PAPLN, PARP14, PARP16, PDLIM1, PGM3,
PIP4P2, PJA2, PLEKHA2, PLEKHH2, PLEKHN1, PLPP2, PMEL, PMS2P9, POLD4, PPP1R18, PPP2R3B, PPT2-EGFL8, PRAME, PRR11, PSRC1, PTENP1, PTMA, QPRT, RAB4A, RAP1GAP2, RBIS, RBM6, RGL2, RNASET2, RP11-124D2.7,
RP11-159D12.5, RP11-166B2.1, RP11-235E17.2, RP11-251G23.2, RP11-288H12.3, RP11-345P4.6, RP11-347C12.3, RP11-48B14.1, RP11-589F5.4, RP11-690I21.1, RP5-994D16.12, RPL36AL, RPL7AP10, SCG5, SDHAP1, SEC23A, SFXN3, SHC4, SHOX2, SLC17A9, SLC25A1, SLC27A1, SLC30A4, SLC35F5, SLC9A3,
SMIM20, SNRPA1, SP1, SPACA9, SPAG5, SPATS2L, SPDYE11, SPDYE9, SRGAP3, SSH3, STAC3, STARD5, STARD8, STK24P1, SYF2, TCIRG1, TCTN2, TESMIN, TFAP2A, TMEM105, TMEM221, TMEM255A, TMEM256, TMF1, TMSB10,
TPPP, TRPM4, TRPT1, TSC22D4, TSNAX-DISC1, UBA7, ULK4P1, UMAD1, UNC119B, UNC79, UTS2, VAMP4, WASH7P, WHAMMP2, ZC3H6, ZDHHC20, ZFP36, ZNF160, ZNF184, ZNF318, ZNF615, ZNF680, ZNF682, ZNF699, ZNF836
